Organism: Homo sapiens
Source: Enrichr library LINCS L1000 Chem Pert
Set type: genes differentially expressed after treatment with a drug or compound
Resource: https://clue.io/

Up-regulated or higher (28):
- ALG8 (ALG8 alpha-1,3-glucosyltransferase)
- ARID1A (AT-rich interaction domain 1A)
- B9D2 (B9 domain containing 2)
- BLNK (B cell linker)
- C2CD2 (C2 calcium dependent domain containing 2)
- CA12 (carbonic anhydrase 12)
- CCDC33 (coiled-coil domain containing 33)
- CEP72 (centrosomal protein 72)
- CEP83 (centrosomal protein 83)
- CFAP298 (cilia and flagella associated protein 298)
- CLCN7 (Cl-/H+ antiporter 7)
- CORO1A (coronin 1A)
- CREBBP (CREB binding lysine acetyltransferase)
- CREBZF (CREB/ATF bZIP transcription factor)
- CTTN (cortactin)
- DCPS (decapping enzyme, scavenger)
- DNAH6 (dynein axonemal heavy chain 6)
- GABRG2 (gamma-aminobutyric acid type A receptor subunit gamma2)
- GAP43 (growth associated protein 43)
- GATD3 (glutamine amidotransferase class 1 domain containing 3)
- HAX1 (HCLS1 associated protein X-1)
- HBB (hemoglobin subunit beta)
- IFNA2 (interferon alpha 2)
- IPO9 (importin 9)
- NOTCH1 (notch receptor 1)
- PIN1 (peptidylprolyl cis/trans isomerase, NIMA-interacting 1)
- PTPA (protein phosphatase 2 phosphatase activator)
- TM4SF1 (transmembrane 4 L six family member 1)

Down-regulated or lower (26):
- ADAP1 (ArfGAP with dual PH domains 1)
- ARMC1 (armadillo repeat containing 1)
- BDH1 (3-hydroxybutyrate dehydrogenase 1)
- BGN (biglycan)
- CAPZA2 (capping actin protein of muscle Z-line subunit alpha 2)
- CCR1 (C-C motif chemokine receptor 1)
- CD86 (CD86 molecule)
- CD8A (CD8 subunit alpha)
- CNPPD1 (cyclin Pas1/PHO80 domain containing 1)
- GNAS (GNAS complex locus)
- GNG5 (G protein subunit gamma 5)
- GNL3L (G protein nucleolar 3 like)
- GPRASP3 (G protein-coupled receptor associated sorting protein family member 3)
- HAB1
- HNRNPH2 (heterogeneous nuclear ribonucleoprotein H2)
- INTS3 (integrator complex subunit 3)
- ITGA2 (integrin subunit alpha 2)
- KCNF1 (potassium voltage-gated channel modifier subfamily F member 1)
- KXD1 (KxDL motif containing 1)
- LIMCH1 (LIM and calponin homology domains 1)
- MYO1F (myosin IF)
- NRG1 (neuregulin 1)
- PAPPA2 (pappalysin 2)
- RBMX (RNA binding motif protein X-linked)
- TRIB1 (tribbles pseudokinase 1)
- WNT6 (Wnt family member 6)

Set: CPC008 VCAP 24H-BRD-K02216544-10.0
